AA-18-BW97_1uM
Homo sapiens, Harmonizome dataset NIBR DRUG-seq U2OS MoA Box Gene Expression Profiles

Dose=1uM, Phentolamine, alpha-Adrenoceptor Antagonists targeting ADRA1B (Novartis, 5775)

Link: https://pubchem.ncbi.nlm.nih.gov/compound/5775
Set type: drug perturbation
Association: gene-drug perturbation associations by differential expression of gene following drug perturbation
Measurement: gene expression by RNA-seq

Increased expression (1):
LGALS3BP
